Gene list: CRCGN011_HEPG2_24H:E02
Species: Homo sapiens
Database: Harmonizome dataset Carcinogenome Chemical Perturbation Carcinogenicity Signatures
Description: 2-amino-3-oxo-3h-phenoxazine-1,9-dicarboxylic acid 9.99 um perturbation at 24 h in HEPG2 (Carcinogenome)
Set type: small molecule perturbation
Association: gene-small molecule perturbation associations by differential expression of gene following small molecule perturbation
Measurement: gene expression by L1000 assay

Increased expression (64):
- CCL2 (C-C motif chemokine ligand 2)
- CSK (C-terminal Src kinase)
- GPATCH8 (G-patch domain containing 8)
- PPARG (peroxisome proliferator activated receptor gamma)
- LCN2 (lipocalin 2)
- MLLT11 (MLLT11 transcription factor 7 cofactor)
- CARMIL1 (capping protein regulator and myosin 1 linker 1)
- NMU (neuromedin U)
- UBQLN2 (ubiquilin 2)
- NFATC4 (nuclear factor of activated T cells 4)
- E2F2 (E2F transcription factor 2)
- HERC6 (HECT and RLD domain containing E3 ubiquitin protein ligase family member 6)
- ST3GAL5 (ST3 beta-galactoside alpha-2,3-sialyltransferase 5)
- ADGRE5 (adhesion G protein-coupled receptor E5)
- NUDT9 (nudix hydrolase 9)
- KCNK1 (potassium two pore domain channel subfamily K member 1)
- LOC122526780 (uncharacterized LOC122526780)
- DMTF1 (cyclin D binding myb like transcription factor 1)
- CEMIP2 (cell migration inducing hyaluronidase 2)
- SSBP2 (single stranded DNA binding protein 2)
- CHEK2 (checkpoint kinase 2)
- ANKRD17 (ankyrin repeat domain 17)
- GPER1 (G protein-coupled estrogen receptor 1)
- RBM4B (RNA binding motif protein 4B)
- MX2 (MX dynamin like GTPase 2)
- HMGA2 (high mobility group AT-hook 2)
- FASTKD5 (FASTK mitochondrial RNA regulator 5)
- GSTZ1 (glutathione S-transferase zeta 1)
- THNSL2 (threonine synthase like 2)
- HNRNPCL1 (heterogeneous nuclear ribonucleoprotein C like 1)
- NR1H2 (nuclear receptor subfamily 1 group H member 2)
- SNX7 (sorting nexin 7)
- TREM1 (triggering receptor expressed on myeloid cells 1)
- HROB (homologous recombination factor with OB-fold)
- IFIT1 (interferon induced protein with tetratricopeptide repeats 1)
- RNF5 (ring finger protein 5)
- TP53BP1 (tumor protein p53 binding protein 1)
- CTSH (cathepsin H)
- NINL (ninein like)
- HPD (4-hydroxyphenylpyruvate dioxygenase)
- MACROH2A2 (macroH2A.2 histone)
- USPL1 (ubiquitin specific peptidase like 1)
- SOBP (sine oculis binding protein homolog)
- DIPK1A (divergent protein kinase domain 1A)
- IFI44 (interferon induced protein 44)
- DHX8 (DEAH-box helicase 8)
- BDH1 (3-hydroxybutyrate dehydrogenase 1)
- CNKSR3 (CNKSR family member 3)
- KCNMB1 (potassium calcium-activated channel subfamily M regulatory beta subunit 1)
- PPP2CA (protein phosphatase 2 catalytic subunit alpha)
- VAT1 (vesicle amine transport 1)
- ZBTB25 (zinc finger and BTB domain containing 25)
- CTNNAL1 (catenin alpha like 1)
- IFI44L (interferon induced protein 44 like)
- SLC25A46 (solute carrier family 25 member 46)
- TAC1 (tachykinin precursor 1)
- ASCC3 (activating signal cointegrator 1 complex subunit 3)
- KCTD14 (potassium channel tetramerization domain containing 14)
- HBA1 (hemoglobin subunit alpha 1)
- UNC93B1 (unc-93B1 regulator of TLR signaling)
- GAGE1 (G antigen 1)
- RNF38 (ring finger protein 38)
- PTPRS (protein tyrosine phosphatase receptor type S)
- MAB21L2 (mab-21 like 2)

Decreased expression (39):
IARS2 KDM3A MRPS2 ITGAE MAP7 PPP2R3C RGS2 WASHC4 GRWD1 GNA11 CCNB2 BNIP3L ZNF274 BAALC TCEAL4 TRAPPC6A COMMD8 BNIP3 P2RX5 TSNAX CTSD CHPF RAB11FIP5 H2AC25 GNG12
HLA-DMA DDIT4 ZNF768 UQCRH CPNE3 P4HA2 HEATR1 GLIPR1 FIS1 DNAJB6 REXO5 ITGB1BP1 GABRD SMURF2
